Gene list: CRCGN008_HEPG2_24H:A14
Species: Homo sapiens
Database: Harmonizome dataset Carcinogenome Chemical Perturbation Carcinogenicity Signatures
Description: cimetidine 19.8 um perturbation at 24 h in HEPG2 (Carcinogenome)
Set type: small molecule perturbation
Association: gene-small molecule perturbation associations by differential expression of gene following small molecule perturbation
Measurement: gene expression by L1000 assay

Increased expression (44):
BACE2, NR3C1, CXCL2, UBQLN2, TAC4, CIAO3, MYLK, ABCC5, INPP4B, RPL39L, VPS28, EPHA3, GPER1, HLA-DRA, PEX11A, APBB2, PAF1, ABHD6, CYCS, SNAP25, MAP7, YTHDF1, CHN1, TIAM1, SFTPB,
HPS4, PMM2, DYRK3, NSDHL, TMEM131L, GNA15, CEMIP2, QRSL1, GDPD5, RFNG, BASP1, FSD1, MTERF3, MRPL35, LOC122526780, EIF4A3, SEMA5A, NFATC4, TSPAN5

Decreased expression (25):
DHRS7, COG4, TNFRSF21, CCNB2, IARS2, HSD17B11, FASTKD5, SCAND1, CASP7, CASP3, CLTB, ETS1, SMC1A, CHEK1, KIF17, TOPBP1, BTAF1, MATN4, BMP4, RGS2, SLC49A3, CHIC2, SMIM40, RGPD1, MYO1F
